Organism: Homo sapiens
Source: Enrichr library LINCS L1000 Chem Pert
Set type: genes differentially expressed after treatment with a drug or compound
Resource: https://clue.io/

Up-regulated or higher (88):
- ADH5 (alcohol dehydrogenase 5 (class III), chi polypeptide)
- CTBP2 (C-terminal binding protein 2)
- C2CD5 (C2 calcium dependent domain containing 5)
- KAT6B (lysine acetyltransferase 6B)
- ASF1B (anti-silencing function 1B histone chaperone)
- CA4 (carbonic anhydrase 4)
- CSN1S1 (casein alpha s1)
- ALDH7A1 (aldehyde dehydrogenase 7 family member A1)
- MNAT1 (MNAT1 component of CDK activating kinase)
- ANP32A (acidic nuclear phosphoprotein 32 family member A)
- PCNA (proliferating cell nuclear antigen)
- PHKB (phosphorylase kinase regulatory subunit beta)
- JUN (Jun proto-oncogene, AP-1 transcription factor subunit)
- DDB1 (damage specific DNA binding protein 1)
- ITGA4 (integrin subunit alpha 4)
- POLR1HASP (POLR1H antisense, pseudogene)
- CAP1 (cyclase associated actin cytoskeleton regulatory protein 1)
- EMC7 (ER membrane protein complex subunit 7)
- BCL10 (BCL10 immune signaling adaptor)
- JPT2 (Jupiter microtubule associated homolog 2)
- CCDC59 (coiled-coil domain containing 59)
- MVB12B (multivesicular body subunit 12B)
- PAX4 (paired box 4)
- GGTLC1 (gamma-glutamyltransferase light chain 1)
- CHRNA9 (cholinergic receptor nicotinic alpha 9 subunit)
- PRKAG2 (protein kinase AMP-activated non-catalytic subunit gamma 2)
- CBLL1 (Cbl proto-oncogene like 1)
- DPT (dermatopontin)
- ATXN2L (ataxin 2 like)
- ZNF84 (zinc finger protein 84)
- TERF2IP (TERF2 interacting protein)
- FOXRED2 (FAD dependent oxidoreductase domain containing 2)
- PLCE1 (phospholipase C epsilon 1)
- GRID2 (glutamate ionotropic receptor delta type subunit 2)
- AKR1B1 (aldo-keto reductase family 1 member B)
- HSD17B11 (hydroxysteroid 17-beta dehydrogenase 11)
- ARIH1 (ariadne RBR E3 ubiquitin protein ligase 1)
- EIF1AX (eukaryotic translation initiation factor 1A X-linked)
- ZP2 (zona pellucida glycoprotein 2)
- NAP1L1 (nucleosome assembly protein 1 like 1)
- ATP2B1 (ATPase plasma membrane Ca2+ transporting 1)
- APOOL (apolipoprotein O like)
- C5 (complement C5)
- FAM13B (family with sequence similarity 13 member B)
- CEP72 (centrosomal protein 72)
- HNF4G (hepatocyte nuclear factor 4 gamma)
- DCAF10 (DDB1 and CUL4 associated factor 10)
- RRAGA (Ras related GTP binding A)
- CDC40 (cell division cycle 40)
- COL8A2 (collagen type VIII alpha 2 chain)
- NOS3 (nitric oxide synthase 3)
- TRIM13 (tripartite motif containing 13)
- CPD (carboxypeptidase D)
- SLC5A6 (solute carrier family 5 member 6)
- TCERG1 (transcription elongation regulator 1)
- C11orf71 (chromosome 11 open reading frame 71)
- DYNC2LI1 (dynein cytoplasmic 2 light intermediate chain 1)
- DMWD (DM1 locus, WD repeat containing)
- CCR9 (C-C motif chemokine receptor 9)
- PPFIBP2 (PPFIB scaffold protein 2)
- ADA2 (adenosine deaminase 2)
- BRCA2 (BRCA2 DNA repair associated)
- ADCY2 (adenylate cyclase 2)
- KIF2C (kinesin family member 2C)
- MAIP1 (matrix AAA peptidase interacting protein 1)
- CREB1 (cAMP responsive element binding protein 1)
- CDH3 (cadherin 3)
- ZNF839 (zinc finger protein 839)
- CEP76 (centrosomal protein 76)
- NPHP4 (nephrocystin 4)
- LMO4 (LIM domain only 4)
- DMP1 (dentin matrix acidic phosphoprotein 1)
- ASRGL1 (asparaginase and isoaspartyl peptidase 1)
- AP2S1 (adaptor related protein complex 2 subunit sigma 1)
- CDKN3 (cyclin dependent kinase inhibitor 3)
- GYS1 (glycogen synthase 1)
- FBXL12 (F-box and leucine rich repeat protein 12)
- DCAF11 (DDB1 and CUL4 associated factor 11)
- CYP2W1 (cytochrome P450 family 2 subfamily W member 1)
- SNCA (synuclein alpha)
- CCL25 (C-C motif chemokine ligand 25)
- DRD2 (dopamine receptor D2)
- GZMA (granzyme A)
- BCKDK (branched chain keto acid dehydrogenase kinase)
- ITGA2B (integrin subunit alpha 2b)
- UBQLN2 (ubiquilin 2)
- PRCP (prolylcarboxypeptidase)
- FTSJ1 (FtsJ RNA 2'-O-methyltransferase 1)

Down-regulated or lower (45):
AKR1C3, DNPH1, AGXT, RECK, APP, TJP1, STAT5B, CD7, MLN, DTNB, BABAM2, OLFML2B, APOA1, HROB, AKTIP, ANKRA2, DPY19L2P2, DKC1, CHD3, HADHA, LAX1, SNHG20, EED, GYG2, CADM4,
NUS1P3, PDLIM2, AHCYL2, DNAJC1, OXCT1, KRT84, GFI1B, MELK, OPLAH, HSPH1, KNOP1, PHGDH, CXCR1, TBP, DYRK1B, ADCK2, COPB2, CEND1, EGFR, CCND3

Gene set: CPC017 A549 6H-cyclosporine-10.0
